Organism: Homo sapiens
Source: Harmonizome dataset DeepCoverMOA Drug Mechanisms of Action
Set type: drug perturbation
Association: gene-small molecule associations by differential expression of gene following small molecule perturbation
Measurement: protein expression by mass spectrometry

High expression (100):
ALAS1, AZGP1, PIP, SLC25A39, EME1, CD63, GCH1, CASTOR2, ARG2, SEPTIN4, SH3BGRL2, KMT5A, PLD6, BCLAF3, RGN, INPP5J, ZNF623, ZGRF1, MBLAC2, KLF10, RCE1, MIIP, ZNF624, PHLDB3, ADCY5,
ARHGAP23, ENO1, CHD8, DLST, PLPP2, OTUD7A, NCOA4, NEBL, SLC38A12, TTLL4, CIC, TANC2, ZFP90, SNX29, POLQ, SPHK2, THSD4, RXRG, GPRC5C, PPP1R12B, PIGA, CISD3, CNNM1, CCDC90B, NDUFS6,
GALNT13, PLEKHG2, ALDOA, CD55, GPN3, GPANK1, TUBB4A, MAP3K1, CSNK1G2, ALMS1, INO80E, AXIN2, WDR25, RNF170, NUDT14, ENTPD5, SLC1A4, DPF1, AKT1S1, GLRX2, CMC1, DTNA, PYGM, PIGX, FCHO1,
KLHL27, PHAF1, CCNY, UVRAG, NQO1, PPP1R16A, SLC7A11, SMIM19, CEMIP, SLC35F6, NUDT18, FBXL15, CRPPA, MPV17L2, GPD1, PDE6D, SCAND1, MFAP3, DEPDC1, NPRL2, JAK3, OGFRL1, AGO1, ARHGAP32, ANKRD12

Low expression (100):
AFAP1L1 ZNF627 LMCD1 LIPA TLE5 GOLGA4 DHRS2 DESI1 P3H2 GMIP NTHL1 FIZ1 C19orf25 JOSD1 GCAT DENND2D C1orf50 YDJC UGCG ZNF551 GFOD1 CISD1 CIAO3 SLC5A3 EPHA1
ARMCX5 MCM9 ZBTB44 PPAT LYPLA2 MNT ACTN4 ZSWIM7 SOS2 BAG4 ADCK1 CCDC85B ANKRD26 ASAH1 LYSMD2 ZC4H2 FBXO45 ZC3H14 MYH15 ETV6 PPT1 C6orf132 TMEM177 MCRIP2 SOCS6
PDLIM5 RAD54L DERPC PPTC7 TMEM183BP TPM4 TYMP UBE2C CSTF2 BMP4 BBS1 ZDHHC3 MED19 DUSP4 BOD1 SDHB CDC42EP3 TPRG1L DDX11 SERF2 HBA1 ZNF669 COQ9 ALDH1B1 CENATAC
NDUFAF6 FAAH RAD23B CHKB UBE2F H3C15 IFNGR1 PEX19 TP73 SLC4A11 NSUN4 AGAP3 GPATCH2L SEC22A SC5D DDA1 ADGRL1 PET117 S100A3 SNAP47 BACH1 FUNDC1 LAMA3 CBX3 ADGRA3

Gene set: Org25543
Link: https://pubchem.ncbi.nlm.nih.gov/compound/5311287
